Gene set: SA-1937536
Species: Homo sapiens
Database: Harmonizome dataset LINCS L1000 CMAP Chemical Perturbation Consensus Signatures
Set type: small molecule perturbation
Association: gene-small molecule associations by differential expression of gene following small molecule perturbation
Measurement: gene expression by L1000 assay

Decreased expression (1):
- TCEA2 (transcription elongation factor A2)
